Gene set: AML - Acute myeloid leukemia C0023467 human GSE2191 sample 112
Species: Homo sapiens
Database: Enrichr library Disease Perturbations from GEO
Study: GSE2191
Set type: genes differentially expressed in disease samples or models against controls
Resource: http://www.ncbi.nlm.nih.gov/geo/

Up-regulated or higher (339):
ACSL1, ACTB, ACTN4, ACTR2, ADD3, ADGRG6, AHNAK, ANXA1, ANXA2P3, APLP2, ARHGAP4, ARHGEF6, ARPC3, ASAH1, ATF4, ATP1B3, ATP5F1A, ATP5F1C, ATP6V0B, BACH1, BANF1, BCLAF1, BMI1, BTF3, BTG1,
C1QL1, CALCOCO2, CALM2, CAPG, CBX3, CCL3, CCT2, CD14, CD164, CD34, CD37, CD53, CD55, CD68, CD69, CD74, CD83, CD99, CEBPA, CEBPD, CFD, CFL1, CFP, CHD1, CLEC11A,
CLEC2B, CLIC1, CLK1, COMT, COPE, CORO1A, CRIP1, CST3, CSTA, CTNNB1, CTSA, CTSD, CTSH, CXCL8, DDX39B, DDX3Y, DDX5, DEFB1, DEK, DENND2B, DNAJA1, DUSP1, DUSP6, EEF1A1, EEF2,
EIF1, EIF2AK2, EIF3D, EIF3E, EIF3M, EIF4A1, EIF4A2, EIF4G2, EIF6, EMP3, ENO1, EREG, ESD, EVI2B, F13A1, FAU, FBN2, FCER1G, FCGR1A, FCGRT, FCHO1, FKBP15, FLNA, FOSB, FOXC1,
FTH1, FTO, FUS, GAPDH, GDI2, GPX1, GRN, GTF3A, H1-10, H2BC12, H3-3B, HBA1, HBB, HBG2, HDAC2, HIF1A, HLA-C, HLA-DRA, HLA-DRB3, HLA-DRB4, HMGN1, HNRNPA1, HNRNPCL1, HNRNPH1, HNRNPH3,
HNRNPK, HOMER3, HSP90AA1, HSP90AB1, HSP90B1, HSPA5, HSPD1, ID2B, IDI1, IFI30, IFNGR1, IL1B, IMPDH2, IQGAP1, IRF3, ITGB2, JUND, KARS1, KLF10, KLF6, LAMP1, LAPTM5, LCP1, LDHB, LGALS1,
LOC100510519, LOC642817, LPL, LRP3, LRRFIP1, LY86, LYZ, MARCHF7, MAZ, MBD3, MBNL1, MCL1, MCM6, MNDA, MORC3, MPO, MT1A, MT1B, MT1E, MT1F, MT1G, MT1H, MT1M, MT1X, MT2A,
MYCBP2, NACA, NAMPT, NAP1L1, NBEAL2, NBPF9, NCOA4, NDRG1, NFKBIA, NMI, NPM1, NREP, NUCB2, NUCLEOLIN, NXF1, OS9, OTUD4, PABPC1, PBX3, PDE4B, PDGFB, PFDN5, PLCB2, PLIN2, PLK3,
PNP, POU4F1, PPIA, PRAME, PRSS22, PSAP, PSMA4, PSMA6, PSMC1, PTP4A2, PTPRC, RAB32, RAC3, RACK1, RAD21, RBMS1, RGS2, RHOA, RMND5B, RNH1, RPL10, RPL10A, RPL11, RPL12, RPL13A,
RPL14, RPL17, RPL18AP3, RPL19, RPL21, RPL24, RPL27, RPL27A, RPL29, RPL3, RPL30, RPL31, RPL32, RPL34, RPL36A, RPL37, RPL37A, RPL38, RPL4, RPL41, RPL5, RPL6, RPL7, RPL8, RPL9,
RPLP0, RPLP1, RPS12, RPS13, RPS14, RPS15A, RPS16, RPS17, RPS18, RPS19, RPS2, RPS20, RPS21, RPS23, RPS24, RPS27, RPS27A, RPS3A, RPS4X, RPS6, RPS7, RPS8, RPS9, RPSA2, S100A10,
S100A4, SARAF, SAT1, SATB1, SDCBP, SELL, SEPTIN7, SERPINA1, SERPINB1, SH3BGRL, SLC7A7, SMYD5, SNORA21, SNX2, SOX4, SRSF11, SRSF3, SRSF6, SSB, STAB1, STXBP2, SUB1, TAF7, TAGLN2, TAPBP,
TARP, TAX1BP1, TIMP1, TKT, TLR2, TMEM123, TMSB4X, TNFAIP3, TNFRSF1B, TOMM20, TOP2B, TPP1, TPT1, TRA2B, TRAM1, TRAPPC8, TREX1, TRH, TSC22D3, TUBA1A, TYMP, TYROBP, UBC, UCP2, UPP1,
UQCRB, VAMP8, VCAN, VIM, VNN2, WASHC4, XPO1, XRCC6, YWHAZ, ZFAND5, ZFP36L2, ZMYND10, ZNF146, ZNF337

Down-regulated or lower (261):
ACTN1, ALAS2, ALDH2, ALOX5AP, AMELX, ANXA11, AP2M1, AZU1, BAG1, BASP1, BGN, BLVRB, BPI, BTG2, C1QB, CAMP, CAP1, CCDC57, CCL5, CCND3, CD24, CD63, CD9, CDA, CEACAM1,
CEACAM6, CEACAM8, CEBPB, CELA3B, CHI3L1, CHIT1, CKAP4, CLC, CLPS, CLU, CNPPD1, COX5B, COX6A1P2, COX8A, CS, CST7, CSTB, CTRB2, CTSG, CTSL, CXCL12, CXCR1, CXCR4, CYAT1, DEFA3,
DEFA4, DHCR7, DMTN, DPF2, DPM2, DUT, DYNLL1, ELANE, ELOB, EPX, FBXO7, FBXO9, FCN1, FLOT1, FOLR3, FOS, FOXG1, FTL, G0S2, GABARAPL2, GATA1, GGT5, GIGYF2, GJB1, GLRX,
GMPR, GNG5, GNLY, GPI, GPR17, GPR35, GRK6, GRM4, GSN, GSTM1, GSTO1, GTSE1, GUSBP11, GUSBP3, GYG1, GYPB, GYPC, H2AC18, H2AC7, H2AZ1, H2AZ2, H2BC21, H4C3, HAGH, HAX1,
HBD, HCLS1, HDGF, HLA-A, HMBS, HMGA1, HNRNPL, HNRNPUL1, HOXC5, HSPA1A, HSPA1B, ICAM4, IDH2, IER2, IFITM1, IFITM2, IFITM3, IGHA1, IGHG4, IGHM, IGKC, IGLV@, INPP5K, ISCA1, KCNH2,
KLF1, KLHL9, LBP, LCN2, LDHA, LGALS3, LITAF, LMO2, LOC100290036, LOC100293559, LORICRIN, LTF, LUZP1, LYPLA2, MAP2K3, MGST3, MKRN1, MLC1, MMP8, MMP9, MSN, MVK, MXI1, MYH9, MYL12A,
MYL2, NAPA, NCF4, NDUFA1, NDUFAF3, NDUFC1, NDUFS5, NKG7, NPC2, NPIPB3, OAZ1, OLFM4, OR2H2, PCBP2, PCLAF, PDZK1IP1, PF4, PFN1, PGAM1, PGD, PGLYRP1, PHGDH, PIM1, PLP2, POLR2F,
POLR3D, PPARG, PPBP, PPP6R1, PRDX2, PRF1, PRG2, PRSS2, PRTN3, PTMS, PTPA, PTTG1, RAB31, RABAC1, RAC2, RAD23A, RAP1GAP, RBM38, REG1A, RGS19, RHCE, RNASE2, RNASE3, RNF187, RPIA,
RPL28, RPS28, RTEL1, S100A12, S100A8, S100A9, S100P, SDC1, SELENBP1, SEPTIN9, SIAH2, SLA, SLC29A1, SLC2A3, SLC4A1, SLC5A6, SLC9A1, SLPI, SNX3, SOD1, SPTB, SRSF9, SSR4, STK24, STOM,
TAL1, TALDO1, TCL1A, TCN1, TLN1, TMSB4Y, TNFRSF10C, TOMM7, TPI1, TPSAB1, TRIM58, TSC22D1, TSPAN5, TSPO, TUBA1B, TUBB, TUBB2A, TUBG1, TXN, UBAC1, UBB, UBE2C, UGCG, UQCR11, UQCRH,
UQCRQ, VASP, VCL, VSIG4, WBP2, WDR1, WNT6, XCL2, XPO7, YBX3, YWHAH
